# Iqgap3 Rad17 Mrn Atm GSE137802 1

Organism: Homo sapiens
Source: Enrichr library RNAseq Automatic GEO Signatures Human
Set type: genes differentially expressed between conditions of a GEO RNA-seq study

Up-regulated or higher (250):
ABCC5 ABI2 ABL2 ABTB1 ADGRL2 AKIRIN1 ANKRD33B ANKRD52 ANXA1 APH1B APP ARHGDIA ARID3A ARID3B ARL2 ARMCX3 ARPC1A ATL3 ATP6V0E1 ATXN1 ATXN7L3B AVL9 BCL2L2 BCL7A BEX3
BLCAP C12orf76 C3orf52 C6orf120 CALM3 CAPRIN2 CCDC71L CCDC88C CCN2 CCNC CCND1 CD163L1 CDC23 CDK17 CDKN1A CDS2 CEMIP2 CHD7 COPS7B CPA4 CPEB3 CREBRF CROT CYBRD1 CYP1B1
DCAF12 DCAF7 DCBLD1 DCP2 DDAH1 DENND5B DNAAF9 DNAJC1 DNMT3B DOT1L DUSP22 DYNLRB1 E2F7 EDRF1 EEIG1 EHD1 EIF4E2 EIF4EBP2 ELK3 ELL ELOVL1 ENO2 ENTPD4 ENTPD7 EPG5
ETFRF1 ETV1 FAM222B FAM234B FAM3C FICD FMR1 FURIN FZD6 GABARAPL2 GALNT7 GBA2 GINM1 GNPDA1 GNS GOLGA4 GOLM1 GPCPD1 GPR63 GSTA4 HAUS8 HBP1 HECTD3 HIC2 HIPK3
HMGB2 HMOX1 HOXB8 HSP90B1 HSPA5 IER2 IER3 IGF2BP1 IGF2BP2 IGF2R IST1 ITGA5 ITGB1 JPT1 KBTBD8 KCTD20 KCTD7 KDM4B KDM6B KIAA0232 KLF10 KLHDC3 KLHL21 LAMC1 LAPTM4A
LATS2 LIMA1 LIMK1 LIN28B LMBR1L LONRF1 M6PR MAP3K3 MAP7 MAST2 MCL1 MCRIP1 MFGE8 MFHAS1 MICA MICB MIDN MIER2 MINK1 MKNK2 MOAP1 MORF4L1 MTMR2 MTMR9 MTURN
MYBL2 NACC2 NATD1 NCEH1 NECAP1 NIPSNAP3A NPTN NR6A1 NRBP1 ORMDL3 OSTM1 PBXIP1 PDE7A PFN2 PHLPP2 PHTF2 PIK3CB PIP4P1 PKD2 PLAG1 PLBD2 PLEKHH1 PLEKHJ1 PLSCR4 PMPCB
PON2 PPP1R37 PSAP PTBP2 PTK2 PTPN21 PXDC1 PYURF RAB11FIP5 RAB18 RAPGEF2 RASA2 RCE1 RETREG2 RGPD8 RGS10 RHOB RMND5A RNF157 RPA2 RPUSD4 RUBCN SCML2 SELENOT SESN2
SH3GL1 SLC25A13 SLC35D2 SLC7A6 SMAGP SNN SNX11 SNX4 SPART SPRY2 SPRYD3 SRPRA STAG1 STAG3L4 STX12 SUGP2 SUN2 TBC1D9 TGFBR2 TMBIM6 TMEM243 TMEM50A TMEM87A TNFRSF12A TOR2A
TPRG1L UBALD2 UBE2Z ULK1 ULK2 USP46 VAPB VEZT VIPAS39 VPS36 WBP2 WEE1 XKR8 XXYLT1 YBX3 YOD1 ZBTB20 ZFAND3 ZFP36L1 ZFYVE26 ZFYVE9 ZNF367 ZNF512 ZNF738 ZSWIM6

Down-regulated or lower (250):
AC013461.1, ACVR1B, ACVR2B, ADAM22, ADCY6, ADD2, AKR1B1, ALDH7A1, ALKBH8, AMIGO2, ANKRD27, ANP32E, ANTXR1, APBB1, APLP1, ARHGAP29, ARHGEF10, ARHGEF28, ARHGEF40, ARL4C, ATF1, ATP2B1, B4GALT5, BCAT1, BCCIP,
BOD1L1, BRCA1, BZW1, C5orf22, CAMK2N1, CASP2, CBL, CBX5, CCAR2, CCDC25, CCDC88A, CCNA2, CCP110, CD164, CDC20, CDC37L1, CFAP418, CFAP57, CIPC, CNN3, COX15, CPNE3, CRK, CTCF, CTNND1,
CUL5, DACT1, DBF4, DCP1A, DCTN2, DERL1, DFFA, DGCR2, DHTKD1, DIP2B, DKK1, DNAJC2, DPYD, DUT, DYNLT3, EBNA1BP2, EIF2B5, ERRFI1, ESYT1, F2RL1, FADS1, FAM167A, FAM171A1, FBXO27, FHL1,
FLOT1, FZD7, GEMIN5, GFM2, GIGYF2, GM2A, GNE, GPD1L, GRB2, HADHA, HARS1, HEXIM1, HINT3, HIP1, HK2, HOXB9, HPCAL1, HPS3, HSP90AB1, IARS1, IGFBP3, IMPDH1, IQGAP3, JAKMIP2, KCTD2,
KIF5C, KIRREL1, KLHL15, KNL1, KRR1, LHFPL2, LNPEP, LRRFIP1, MAP2, MAP3K11, MAP3K14, MAP4K4, MAP4K5, MAPK9, MARCKS, MARCKSL1, MEF2C, MEPCE, MEX3D, MICAL2, MLLT1, MRPL32, MSANTD3, MTMR6, MTR,
MYO1C, MYO5A, MYOF, NAA50, NDST1, NEK2, NFKB2, NT5DC2, NT5DC3, NTPCR, NUP160, NWD1, NXPE3, PABPC4, PBX2, PC, PCMT1, PCNP, PCYT1A, PCYT2, PDE12, PDHX, PEG3, PEX19, PFDN1,
PFN1, PHKA1, PLAU, PLPBP, PLXNB2, PNMA2, PNMA8A, POLD3, POLR3K, PPM1E, PPP2R5A, PRAF2, PREPL, PSAT1, PTAR1, PTBP3, PTP4A1, PURB, RAB11FIP2, RAD17, RAD21, RARG, RBBP4, RBM22, RBP7,
RFLNA, RIOK3, RLIM, RMDN1, RP11-903H12.5, RRP1B, RUVBL1, RWDD4, SAMD8, SBDS, SCD, SCPEP1, SDAD1, SEMA4B, SETD7, SH3BP5, SLC29A1, SLC2A3P1, SLC35A2, SLC39A8, SLC5A3, SMARCE1, SMNDC1, SNRNP40, SNW1,
SNX15, SNX17, SOD2, SPINDOC, SRD5A1, STMN3, STOM, SUCLG2, SWAP70, SYNJ2, TAP1, TCEAL1, TEAD1, TGFB2, TGM2, THBS1, THBS3, TM4SF18, TMCO1, TMEM127, TMEM43, TMX3, TNS3, TOMM40, TRIM44,
TRIM47, TSNAX, TTF2, TXNDC5, UBQLN2, UBXN2B, UBXN6, UFSP2, UHMK1, UTP14A, VCAN, VGF, VIM, WARS1, WASF3, WDFY2, WDR37, WWTR1, YKT6, ZDHHC20, ZMYM4, ZNF395, ZNF45, ZNF467, ZNF664

Study: GSE137802
